Organism: Homo sapiens
Source: Enrichr library LINCS L1000 Chem Pert
Set type: genes differentially expressed after treatment with a drug or compound
Resource: https://clue.io/

Up-regulated or higher (48):
- AAGAB (alpha and gamma adaptin binding protein)
- ANGPT2 (angiopoietin 2)
- AP3S2 (adaptor related protein complex 3 subunit sigma 2)
- APOOL (apolipoprotein O like)
- ATRAID (all-trans retinoic acid induced differentiation factor)
- BMP3 (bone morphogenetic protein 3)
- BRD3OS (BRD3 opposite strand)
- CCND2 (cyclin D2)
- CDKN1B (cyclin dependent kinase inhibitor 1B)
- CHRD (chordin)
- COMMD8 (COMM domain containing 8)
- CTNNAL1 (catenin alpha like 1)
- CXCR4 (C-X-C motif chemokine receptor 4)
- DNAJB2 (DnaJ heat shock protein family (Hsp40) member B2)
- FAS (Fas cell surface death receptor)
- GNL3L (G protein nucleolar 3 like)
- HADHA (hydroxyacyl-CoA dehydrogenase trifunctional multienzyme complex subunit alpha)
- HNRNPH2 (heterogeneous nuclear ribonucleoprotein H2)
- HNRNPUL2 (heterogeneous nuclear ribonucleoprotein U like 2)
- HTR3A (5-hydroxytryptamine receptor 3A)
- ITGA2 (integrin subunit alpha 2)
- ITPR1 (inositol 1,4,5-trisphosphate receptor type 1)
- KLF3-AS1 (KLF3 antisense RNA 1)
- KRT19P2 (keratin 19 pseudogene 2)
- LMX1B (LIM homeobox transcription factor 1 beta)
- LOX (lysyl oxidase)
- MAP2K2 (mitogen-activated protein kinase kinase 2)
- MEIS3P1 (Meis homeobox 3 pseudogene 1)
- MT1G (metallothionein 1G)
- MTMR7 (myotubularin related protein 7)
- MVB12B (multivesicular body subunit 12B)
- NBR1 (NBR1 autophagy cargo receptor)
- NCR3 (natural cytotoxicity triggering receptor 3)
- NUMA1 (nuclear mitotic apparatus protein 1)
- ODR4 (odr-4 GPCR localization factor homolog)
- OR10J1 (olfactory receptor family 10 subfamily J member 1)
- OTOF (otoferlin)
- P4HA2 (prolyl 4-hydroxylase subunit alpha 2)
- PNLIPRP2 (pancreatic lipase related protein 2 (gene/pseudogene))
- PRDM2 (PR/SET domain 2)
- PTPRF (protein tyrosine phosphatase receptor type F)
- RELB (RELB proto-oncogene, NF-kB subunit)
- SSR1 (signal sequence receptor subunit 1)
- TG (thyroglobulin)
- TMPRSS3 (transmembrane serine protease 3)
- TOX4 (TOX high mobility group box family member 4)
- ZKSCAN5 (zinc finger with KRAB and SCAN domains 5)
- ZNF10 (zinc finger protein 10)

Down-regulated or lower (65):
ABCC1, ADAM28, ADAR, ADM, AFF1, ALDH18A1, ALDOB, ARHGAP25, ARHGEF18, ASIC2, AUP1, B4GALT4, BMP7, CARD10, CASP2, CASP3, CCDC40, CD164, CD207, CD7, CHD3, CHN2, CILP, DLEC1, DR1,
DSP, ELAVL1, ELK4, EPS8, FAM163A, FKBP14, FOS, FOXD2, FOXG1, GAPDH, GMNN, GUF1, H2AC11, HADH, HDC, HMGCR, IQGAP1, ITGB3, KCNH6, KPLCE, LOC400084, LSR, MCM3, MTCL1, NPBWR2,
NR2F6, PGRMC1, PIN1, PMP22, PMPCA, PNLIPRP2, RAI14, RARB, RETREG2, SGCB, SKIC8, ST3GAL6, TMCO1, TSPAN6, XPNPEP2

Gene set: CPC014 NPC 24H-gr-207-10.0
